# Edoxaban (tosylate monohydrate)_NCI-H2030

Organism: Homo sapiens
Source: Harmonizome dataset Tahoe Therapeutics Tahoe 100M Perturbation Atlas
Set type: drug perturbation
Association: gene-drug perturbation associations by differential expression of gene following drug perturbation
Measurement: gene expression by RNA-seq

Edoxaban (tosylate monohydrate) perturbation in NCI-H2030 cell line (Tahoe Therapeutics)

Increased expression (100):
PM20D1, TXNRD1, GRAMD1B, PDE4D, HSP90AB1, HSP90AA1, HNRNPA2B1, SLC38A2, FGB, TOP2A, ITGB1, TFPI2, PABPC1, RPL4, TPM3, NPM1, PRKDC, NQO1, PTMA, ASPH, RPS12, BIRC3, HSPA8, HSPD1, RAD21,
AKAP12, WDR43, WWOX, HNRNPU, NNMT, NAMPT, CALM2, YWHAZ, MYH9, SEMA3C, CENPF, AHR, SYNCRIP, RTN4, PPP3CA, RPS2, YBX3, YWHAE, RPL23, HNRNPA1, RPL7, CCT5, RPL19, EIF3H, ERRFI1,
BIRC2, RPS4Y1, SPTBN1, LANCL1, FGG, RPL26, AP2B1, ADGRG6, IGF1R, CYRIB, FAM168A, MKI67, TM4SF1, JAK1, PFDN2, DNAJC5, RRM2, EIF1, USP3, CANX, HNRNPH1, ECT2, RPS21, RPL3, EFNA5,
NAP1L1, EEF1G, ANLN, THBS1, RPS27A, CAPZA2, RPL41, FTL, APP, RPS3, EEF1A1, BICC1, ENAH, EIF4A1, OLA1, RPLP0, SF3B2, SET, AHNAK, YBX1, SRGN, HYOU1, TRA2B, TMEM123, CRIM1

Decreased expression (100):
GAPDH, ERO1A, IGFBP3, ROBO2, IGF2, MT2A, P4HB, DOCK4, FLNB, SAMD4A, FMNL2, POTEF, FTH1, FNDC3B, PYGL, CMIP, NDRG1, VIM, ARIH1, THSD4, PITPNC1, HLA-B, RAB7A, TRIO, COPA,
EGFR, LOC102724023, HLA-A, ARHGAP26, IL6, WAC, ITCH, PLOD2, GOLGA4, GPRC5A, SMURF2, GLG1, EXT1, NFAT5, TMSB10, RBM25, ACTG1, KCNMA1, ARF4, GBE1, UBASH3B, TANC2, MYO1E, HM13, EPAS1,
SIPA1L1, S100A6, SMOC1, SHANK2, POLR2A, PARD3, MORF4L2, BIRC6, RABGEF1, NF1, SRP54, RAB1A, NUMB, ABL2, IER3, CTBP2, RICTOR, SNX14, KDM5B, USP36, RAP1GAP2, ELL2, HNRNPC, SEC31A, FOSB,
BASP1, ACTN1, SLMAP, PUM2, NEMF, SERPINE2, DHRSX, RAB5A, MYADM, PHLDB2, AGAP1, STRN3, PDIA3, HIBADH, LAMA5, GRB10, STC1, ZSWIM6, ERBIN, RNF216, SBF2, MED13, USP34, MLLT10, PTPRM
